# BMS 303141

Organism: Homo sapiens
Source: Harmonizome dataset DeepCoverMOA Drug Mechanisms of Action
Set type: drug perturbation
Association: gene-small molecule associations by differential expression of gene following small molecule perturbation
Measurement: protein expression by mass spectrometry

High expression (100):
ALS2CL, TCIRG1, BPTF, ASIC1, VWA1, CUTA, GRK5, EEPD1, MAST2, DAAM1, AMPD1, TOR2A, MINDY4, FAM20C, ABHD4, NFE2L3, RHOBTB3, PIP5K1A, CDC25B, ZNF777, TTC39B, TCF7, FBXO46, ZIC5, ADGRA3,
TFPT, ATMIN, PIAS3, SLC1A3, HOXB7, SREBF2, ZBED5, PGBD1, PHLPP2, MARCHF6, TMPO, RNF166, RASSF2, UPP1, GINS4, POLE3, ADAT2, IRF2, FAAP100, HOXB8, PCMTD2, RFWD3, TPCN1, BORA, PDE5A,
TMEM184A, SKI, EEIG2, CCDC170, ANTKMT, ZNF184, CHMP7, MYL9, ZNF460, HOXA7, SCARA3, LRP11, JOSD1, PDGFRL, AP5M1, PRMT6, RTEL1, MEX3C, TMEM51, PLIN2, EEF2KMT, EPB41L1, IFFO1, MCFD2, TTC7B,
HMGCR, CCSER2, FZD2, RAC3, TMEM177, PRR14L, STX10, MYNN, SOX4, CASTOR2, KATNIP, RTL6, ELAPOR2, GPANK1, MKNK2, FAM171A2, OAF, RFX3, ALG10B, CAMKK2, CCDC112, RPGRIP1L, ENDOV, FAM89A, HERPUD1

Low expression (99):
- AZGP1 (alpha-2-glycoprotein 1, zinc-binding)
- FBXL8 (F-box and leucine rich repeat protein 8)
- SBSN (suprabasin)
- PSEN2 (presenilin 2)
- IFT70B (intraflagellar transport 70B)
- NOL3 (nucleolar protein 3)
- ADIRF (adipogenesis regulatory factor)
- SASH1 (SAM and SH3 domain containing 1)
- SYNPO (synaptopodin)
- GDF15 (growth differentiation factor 15)
- SLC25A46 (solute carrier family 25 member 46)
- PIP (prolactin induced protein)
- BBS7 (Bardet-Biedl syndrome 7)
- SERPINE1 (serpin family E member 1)
- BSDC1 (BSD domain containing 1)
- DNAH1 (dynein axonemal heavy chain 1)
- CSNK1A1L (casein kinase 1 alpha 1 like)
- TNFAIP1 (TNF alpha induced protein 1)
- IRF5 (interferon regulatory factor 5)
- CLCN3 (Cl-/H+ antiporter 3)
- MYH15 (myosin heavy chain 15)
- TMEM179B (transmembrane protein 179B)
- TNIP2 (TNFAIP3 interacting protein 2)
- CYB5R2 (cytochrome b5 reductase 2)
- VMA22 (vacuolar ATPase assembly factor VMA22)
- CEP290 (centrosomal protein 290)
- SDHAF4 (succinate dehydrogenase complex assembly factor 4)
- S100A6 (S100 calcium binding protein A6)
- RNF34 (ring finger protein 34)
- ACTBL2 (actin beta like 2)
- TSNARE1 (t-SNARE domain containing 1)
- ABCC5 (ATP binding cassette subfamily C member 5)
- UNC93B1 (unc-93B1 regulator of TLR signaling)
- ING4 (inhibitor of growth family member 4)
- CCDC66 (coiled-coil domain containing 66)
- CRLF1 (cytokine receptor like factor 1)
- TMSB10 (thymosin beta 10)
- HDAC5 (histone deacetylase 5)
- IMMT (inner membrane mitochondrial protein)
- HMGN4 (high mobility group nucleosomal binding domain 4)
- TIMP3 (TIMP metallopeptidase inhibitor 3)
- KMT2B (lysine methyltransferase 2B)
- HYKK (hydroxylysine kinase)
- KDM5B (lysine demethylase 5B)
- MICB (MHC class I polypeptide-related sequence B)
- SLC3A2 (solute carrier family 3 member 2)
- TM7SF2 (transmembrane 7 superfamily member 2)
- HBA1 (hemoglobin subunit alpha 1)
- RGL3 (ral guanine nucleotide dissociation stimulator like 3)
- NR3C1 (nuclear receptor subfamily 3 group C member 1)
- ZNF76 (zinc finger protein 76)
- MCRIP1 (MAPK regulated corepressor interacting protein 1)
- NR1D2 (nuclear receptor subfamily 1 group D member 2)
- GTF3C6 (general transcription factor IIIC subunit 6)
- TIGD2 (tigger transposable element derived 2)
- TM7SF3 (transmembrane 7 superfamily member 3)
- VHL (von Hippel-Lindau tumor suppressor)
- ZFP36L1 (ZFP36 like 1 zinc finger CCCH-type)
- CDK18 (cyclin dependent kinase 18)
- DPYSL4 (dihydropyrimidinase like 4)
- ADCY6 (adenylate cyclase 6)
- ELAC1 (elaC ribonuclease Z 1)
- TNFRSF10B (TNF receptor superfamily member 10b)
- TCP11L2 (t-complex 11 like 2)
- TFPI (tissue factor pathway inhibitor)
- CNNM1 (cyclin and CBS domain divalent metal cation transport mediator 1)
- KCTD1 (potassium channel tetramerization domain containing 1)
- FHIP2B (FHF complex subunit HOOK interacting protein 2B)
- S100A2 (S100 calcium binding protein A2)
- FAT3 (FAT atypical cadherin 3)
- PDE4DIP (phosphodiesterase 4D interacting protein)
- RPP21 (ribonuclease P subunit p21)
- TMEM263 (transmembrane protein 263)
- PTPRB (protein tyrosine phosphatase receptor type B)
- CLASP2 (cytoplasmic linker associated protein 2)
- AREG (amphiregulin)
- ZBTB45 (zinc finger and BTB domain containing 45)
- VWA5B2 (von Willebrand factor A domain containing 5B2)
- CPLANE1 (ciliogenesis and planar polarity effector complex subunit 1)
- TOM1L2 (target of myb1 like 2 membrane trafficking protein)
- TTC17 (tetratricopeptide repeat domain 17)
- LAMC2 (laminin subunit gamma 2)
- MANEA (mannosidase endo-alpha)
- VPS37C (VPS37C subunit of ESCRT-I)
- VAPA (VAMP associated protein A)
- PUM1 (pumilio RNA binding family member 1)
- SVIP (small VCP interacting protein)
- LYST (lysosomal trafficking regulator)
- WASHC3 (WASH complex subunit 3)
- TDG (thymine DNA glycosylase)
- MTHFR (methylenetetrahydrofolate reductase)
- ARHGEF10L (Rho guanine nucleotide exchange factor 10 like)
- PLAUR (plasminogen activator, urokinase receptor)
- PLEKHG5 (pleckstrin homology and RhoGEF domain containing G5)
- SESN2 (sestrin 2)
- BDH2 (3-hydroxybutyrate dehydrogenase 2)
- TBC1D13 (TBC1 domain family member 13)
- DAPK1 (death associated protein kinase 1)
- PRPF40B (pre-mRNA processing factor 40B)

Link: https://pubchem.ncbi.nlm.nih.gov/compound/16747776
